Organism: Homo sapiens
Source: Harmonizome dataset LINCS L1000 CMAP Signatures of Differentially Expressed Genes for Small Molecules
Set type: small molecule perturbation
Association: gene-small molecule associations by differential expression of gene following small molecule perturbation
Measurement: gene expression by L1000 assay

Increased expression (12):
ADIRF C14orf132 HMOX1 HSPA1A INSR LAPTM5 MAP1B NQO1 OLFM4 PCP4 SCGB2A2 TM4SF1

Decreased expression (14):
- HOPX (HOP homeobox)
- SFRP1 (secreted frizzled related protein 1)
- CLU (clusterin)
- SPRY2 (sprouty RTK signaling antagonist 2)
- SEMA3C (semaphorin 3C)
- PTGDS (prostaglandin D2 synthase)
- TNS3 (tensin 3)
- IGFBP7 (insulin like growth factor binding protein 7)
- HPGD (15-hydroxyprostaglandin dehydrogenase)
- FHL1 (four and a half LIM domains 1)
- NNMT (nicotinamide N-methyltransferase)
- AQP3 (aquaporin 3 (Gill blood group))
- CST3 (cystatin C)
- CXCL12 (C-X-C motif chemokine ligand 12)

Set: BRD-K03670461_-666_A375_6.0_h_10.0_um
